Organism: Homo sapiens
Source: Harmonizome dataset Tahoe Therapeutics Tahoe 100M Perturbation Atlas
Set type: drug perturbation
Association: gene-drug perturbation associations by differential expression of gene following drug perturbation
Measurement: gene expression by RNA-seq

Increased expression (100):
- FLNB (filamin B)
- PLEC (plectin)
- NDRG1 (N-myc downstream regulated 1)
- LOC112694756 (uncharaterized LOC112694756)
- TRIO (trio Rho guanine nucleotide exchange factor)
- KRT6A (keratin 6A)
- CD55 (CD55 molecule (Cromer blood group))
- MEF2A (myocyte enhancer factor 2A)
- PODXL (podocalyxin like)
- SLC6A6 (solute carrier family 6 member 6)
- ANXA2 (annexin A2)
- FN1 (fibronectin 1)
- MYH9 (myosin heavy chain 9)
- SULF1 (sulfatase 1)
- MYOF (myoferlin)
- FLNA (filamin A)
- CEMIP (cell migration inducing hyaluronidase 1)
- IL1RAPL1 (interleukin 1 receptor accessory protein like 1)
- ENO1 (enolase 1)
- TIMP3 (TIMP metallopeptidase inhibitor 3)
- GPRC5A (G protein-coupled receptor class C group 5 member A)
- KRT17 (keratin 17)
- TMSB4X (thymosin beta 4 X-linked)
- AHNAK (AHNAK nucleoprotein)
- EMP1 (epithelial membrane protein 1)
- LDHA (lactate dehydrogenase A)
- TPM3 (tropomyosin 3)
- MYO10 (myosin X)
- NAMPT (nicotinamide phosphoribosyltransferase)
- HSPG2 (heparan sulfate proteoglycan 2)
- KIAA1217 (KIAA1217)
- STC1 (stanniocalcin 1)
- NCOR2 (nuclear receptor corepressor 2)
- ANKRD33B (ankyrin repeat domain 33B)
- SMAD3 (SMAD family member 3)
- LMNA (lamin A/C)
- HLA-E (major histocompatibility complex, class I, E)
- BLCAP (BLCAP apoptosis inducing factor)
- PGK1 (phosphoglycerate kinase 1)
- SRRM2 (serine/arginine repetitive matrix 2)
- AFAP1 (actin filament associated protein 1)
- ADAMTS16 (ADAM metallopeptidase with thrombospondin type 1 motif 16)
- HSPA8 (heat shock protein family A (Hsp70) member 8)
- CAV1 (caveolin 1)
- NAV2 (neuron navigator 2)
- MCL1 (MCL1 apoptosis regulator, BCL2 family member)
- EFHD2 (EF-hand domain family member D2)
- EIF4H (eukaryotic translation initiation factor 4H)
- CD44 (CD44 molecule (IN blood group))
- RIN2 (Ras and Rab interactor 2)
- TNIP1 (TNFAIP3 interacting protein 1)
- BHLHE40 (basic helix-loop-helix family member e40)
- MTSS1 (MTSS I-BAR domain containing 1)
- SCD (stearoyl-CoA desaturase)
- ZMIZ1 (zinc finger MIZ-type containing 1)
- MSN (moesin)
- BNIP3L (BCL2 interacting protein 3 like)
- PRELID2 (PRELI domain containing 2)
- LAMC1 (laminin subunit gamma 1)
- GRK5 (G protein-coupled receptor kinase 5)
- EEF2 (eukaryotic translation elongation factor 2)
- ETS1 (ETS proto-oncogene 1, transcription factor)
- SQLE (squalene epoxidase)
- ARRDC3 (arrestin domain containing 3)
- DOK5 (docking protein 5)
- GRB10 (growth factor receptor bound protein 10)
- HLA-C (major histocompatibility complex, class I, C)
- RACK1 (receptor for activated C kinase 1)
- HDLBP (high density lipoprotein binding protein)
- HSP90AB1 (heat shock protein 90 alpha family class B member 1)
- DOCK9 (dedicator of cytokinesis 9)
- LOXL2 (lysyl oxidase like 2)
- ITGA6 (integrin subunit alpha 6)
- MACF1 (microtubule actin crosslinking factor 1)
- NRG1 (neuregulin 1)
- CAPN2 (calpain 2)
- WDFY1 (WD repeat and FYVE domain containing 1)
- EHBP1L1 (EH domain binding protein 1 like 1)
- RICTOR (RPTOR independent companion of MTOR complex 2)
- CUL4B (cullin 4B)
- SQSTM1 (sequestosome 1)
- SLC5A3 (solute carrier family 5 member 3)
- FOXO1 (forkhead box O1)
- ARPC2 (actin related protein 2/3 complex subunit 2)
- CSDE1 (cold shock domain containing E1)
- CTNNA1 (catenin alpha 1)
- DSTN (destrin, actin depolymerizing factor)
- TPM4 (tropomyosin 4)
- DPYSL2 (dihydropyrimidinase like 2)
- GNPDA1 (glucosamine-6-phosphate deaminase 1)
- HSPA5 (heat shock protein family A (Hsp70) member 5)
- FTH1 (ferritin heavy chain 1)
- OGA (O-GlcNAcase)
- CD59 (CD59 molecule (CD59 blood group))
- ESYT2 (extended synaptotagmin 2)
- DHRS3 (dehydrogenase/reductase 3)
- ATP1B1 (ATPase Na+/K+ transporting subunit beta 1)
- PRRC2C (proline rich coiled-coil 2C)
- COL17A1 (collagen type XVII alpha 1 chain)
- CLU (clusterin)

Decreased expression (100):
GAPDH, MT2A, HERC4, INTS6, RPLP2, RPS6, TMSB10, S100A10, ZSWIM6, WASF2, HSP90B1, CYB5R3, FTL, HMGA2, ZCCHC7, EIF4G3, PPDPF, CDK13, SH3BGRL3, EXT1, FNDC3B, IFITM3, SETX, CDKN2A, PDE4D,
N4BP2L2, EVI5, RPS15, NSMCE2, LUC7L3, CDC42BPA, VMP1, UBAP2, ARID4B, IRF2BP2, MDK, YBX3, HSP90AA1, SSH2, YWHAB, TXNIP, BRD2, IFITM1, FUS, IMMP2L, RPS23, PTMA, ASPH, TIMP2, MT1X,
CNRIP1, CARD16, DDAH1, SPIRE1, GBP2, SLC25A37, NBEAL1, RPL8, ATP5F1E, DGKH, CDKAL1, P4HB, PPP6R3, TAS2R14, RPL28, WSB1, ABLIM1, NT5C2, ARF4, SOX5, RBM25, BRD4, DHFR, RAP1B, SCAF11,
MOSMO, SHOC2, RPS19, FBXW7, RB1, PCNX4, BPTF, INPP4B, EHMT1, RNF111, PLCE1, MYADM, RAPGEF6, HLA-B, NUCB2, ARGLU1, B4GALT6, PCM1, PPP4R2, CES2, DLGAP4, NUFIP2, KIAA1549L, GBE1, RPS29

Gene set: Phenytoin (sodium)_Hs 766T
Phenytoin (sodium) perturbation in Hs 766T cell line (Tahoe Therapeutics)
